Organism: Homo sapiens
Source: Harmonizome dataset Tahoe Therapeutics Tahoe 100M Perturbation Atlas
Set type: drug perturbation
Association: gene-drug perturbation associations by differential expression of gene following drug perturbation
Measurement: gene expression by RNA-seq

Increased expression (100):
NDRG1, HSP90B1, PABPC1, FTL, ELL2, YWHAZ, EEF2, HSPA5, GBE1, HSP90AB1, ERO1A, FTH1, RPS12, LAMB3, TSC22D2, NAMPT, NPM1, HMGA1, BHLHE40, FHIP1A, FNDC3B, RACK1, CTNNB1, FN1, FAM13A,
PLOD2, ABTB2, ARRDC3, RPS3, ELF3, PRRC2C, RPLP1, HSP90AA1, EPS8, RPL23, EIF1, RYBP, PCBP2, BNIP3L, USP53, IGFBP3, APLP2, GPBP1, SPAG9, RPS17, NR3C1, KMT2E, CD55, CALR, RPS19,
ARIH1, ALCAM, AFF4, RPS2, RPL12, HNRNPC, TMF1, HNRNPA1, KTN1, FXR1, MSN, RPL35A, MT2A, RBM25, RPL37, SCD, DUSP10, GLS2, UGCG, USP9X, RPS27, ISG15, EEF1G, RNF145, IFI27,
ABL2, GOLGA4, TPD52, DTNA, CHD1, HNRNPDL, HIVEP2, PELI1, HSPA8, MBNL1, BRD2, JAK1, HMGB2, S100A6, SLC2A3, SGMS2, RPL17-C18orf32, UPP1, ZNF292, NIPBL, ZBTB10, NEDD4L, HIF1A, MAP4K4, ZSWIM6

Decreased expression (100):
- PTMA (prothymosin alpha)
- AHNAK (AHNAK nucleoprotein)
- LPP (LIM domain containing preferred translocation partner in lipoma)
- ASPH (aspartate beta-hydroxylase)
- TM4SF1 (transmembrane 4 L six family member 1)
- SAMD4A (sterile alpha motif domain containing 4A)
- LIMCH1 (LIM and calponin homology domains 1)
- CCND1 (cyclin D1)
- CD2AP (CD2 associated protein)
- LMO7 (LIM domain 7)
- KCNQ5 (potassium voltage-gated channel subfamily Q member 5)
- MBOAT2 (membrane bound glycerophospholipid O-acyltransferase 2)
- VCL (vinculin)
- TPM4 (tropomyosin 4)
- AP3B1 (adaptor related protein complex 3 subunit beta 1)
- TPT1 (tumor protein, translationally-controlled 1)
- H1-0 (H1.0 linker histone)
- MAML2 (mastermind like transcriptional coactivator 2)
- RHOA (ras homolog family member A)
- UBE2H (ubiquitin conjugating enzyme E2 H)
- RRBP1 (ribosome binding protein 1)
- MAP3K13 (mitogen-activated protein kinase kinase kinase 13)
- SMURF2 (SMAD specific E3 ubiquitin protein ligase 2)
- KDM5B (lysine demethylase 5B)
- CUX1 (cut like homeobox 1)
- ARHGAP29 (Rho GTPase activating protein 29)
- COL1A1 (collagen type I alpha 1 chain)
- PDLIM5 (PDZ and LIM domain 5)
- OGA (O-GlcNAcase)
- MDK (midkine)
- KRT18 (keratin 18)
- SLC20A2 (solute carrier family 20 member 2)
- SEMA3A (semaphorin 3A)
- FBXO34 (F-box protein 34)
- FUT8 (fucosyltransferase 8)
- CAB39 (calcium binding protein 39)
- PLAU (plasminogen activator, urokinase)
- RAI14 (retinoic acid induced 14)
- RBMS3 (RNA binding motif single stranded interacting protein 3)
- PPP2R3A (protein phosphatase 2 regulatory subunit B''alpha)
- TMEM263 (transmembrane protein 263)
- CAPN2 (calpain 2)
- KRT7 (keratin 7)
- HSPB1 (heat shock protein family B (small) member 1)
- ADAM19 (ADAM metallopeptidase domain 19)
- LY6E (lymphocyte antigen 6 family member E)
- SEC24D (SEC24 homolog D, COPII component)
- S100A10 (S100 calcium binding protein A10)
- ITCH (itchy E3 ubiquitin protein ligase)
- FRMD5 (FERM domain containing 5)
- NT5C2 (5'-nucleotidase, cytosolic II)
- H3-3B (H3.3 histone B)
- ARHGAP20 (Rho GTPase activating protein 20)
- OSBPL3 (oxysterol binding protein like 3)
- ANKLE2 (ankyrin repeat and LEM domain containing 2)
- ATP5F1B (ATP synthase F1 subunit beta)
- ZNF217 (zinc finger protein 217)
- TEAD1 (TEA domain transcription factor 1)
- KRT8 (keratin 8)
- MAP4 (microtubule associated protein 4)
- TMCC1 (transmembrane and coiled-coil domain family 1)
- NPEPPS (aminopeptidase puromycin sensitive)
- ABCA1 (ATP binding cassette subfamily A member 1)
- MCU (mitochondrial calcium uniporter)
- HMGA2 (high mobility group AT-hook 2)
- RPS15 (ribosomal protein S15)
- INPP4B (inositol polyphosphate-4-phosphatase type II B)
- ARHGEF3 (Rho guanine nucleotide exchange factor 3)
- CAVIN1 (caveolae associated protein 1)
- SLC5A3 (solute carrier family 5 member 3)
- FBXL2 (F-box and leucine rich repeat protein 2)
- CNOT2 (CCR4-NOT transcription complex subunit 2)
- SQSTM1 (sequestosome 1)
- AHNAK2 (AHNAK nucleoprotein 2)
- TTLL11 (tubulin tyrosine ligase like 11)
- CD47 (CD47 molecule)
- RAB11FIP1 (RAB11 family interacting protein 1)
- HLA-B (major histocompatibility complex, class I, B)
- RASAL2 (RAS protein activator like 2)
- ZBTB20 (zinc finger and BTB domain containing 20)
- EXT1 (exostosin glycosyltransferase 1)
- SLCO3A1 (solute carrier organic anion transporter family member 3A1)
- IER3 (immediate early response 3)
- MYL12A (myosin light chain 12A)
- CRABP2 (cellular retinoic acid binding protein 2)
- SAMHD1 (SAM and HD domain containing deoxynucleoside triphosphate triphosphohydrolase 1)
- PHLDA2 (pleckstrin homology like domain family A member 2)
- WSB1 (WD repeat and SOCS box containing 1)
- FGD6 (FYVE, RhoGEF and PH domain containing 6)
- ZC3HAV1 (zinc finger CCCH-type containing, antiviral 1)
- EXOC4 (exocyst complex component 4)
- CDC50A (cell division cycle 50 P4-ATPase accessory subunit A)
- GORASP2 (golgi reassembly stacking protein 2)
- BCL2L1 (BCL2 like 1)
- SH3RF2 (SH3 domain containing ring finger 2)
- CAPZA1 (capping actin protein of muscle Z-line subunit alpha 1)
- NUCKS1 (nuclear casein kinase and cyclin dependent kinase substrate 1)
- RAB1A (RAB1A, member RAS oncogene family)
- MICAL3 (microtubule associated monooxygenase, calponin and LIM domain containing 3)
- MSI2 (musashi RNA binding protein 2)

Gene set: Terfenadine_NCI-H2347
Terfenadine perturbation in NCI-H2347 cell line (Tahoe Therapeutics)
